# SB-242235

Organism: Homo sapiens
Source: Enrichr library LINCS L1000 Chem Pert Consensus Sigs
Set type: genes differentially expressed after treatment with a drug or compound
Resource: https://maayanlab.cloud/sigcom-lincs/#/Download

Up-regulated or higher (249):
ABAT, ACTA1, ACTC1, ADARB1, ADCY1, ADIRF, AHNAK, ALCAM, ANGPT1, ANK2, ANOS1, AOPEP, ARHGEF40, ASPH, ATP1A2, ATP2A2, AUTS2, BEX1, BHLHE41, BICC1, C2CD5, C7, CA2, CADM1, CAVIN3,
CBS, CBX5, CCL19, CCL8, CD36, CD40, CDH11, CDKN1C, CELSR1, CES1, CFD, CFH, CHAC1, CHGB, CILP, CKM, CLIP3, COL16A1, COL1A2, COL4A6, COL5A1, COL5A2, COL6A1, COL6A3, COL9A3,
COTL1, CPE, CRTC3, CST1, CTR9, CXCL10, CXCL11, CXCL12, CXCL9, CYBA, CYP4B1, DDR2, DHRS2, DKK1, DLC1, DMD, DPYSL2, EEF1A2, ENO3, ERBB4, ESYT1, FABP4, FAP, FBLN1, FBN1,
FGFR3, FGL2, FHL1, FKBP1B, FKBP9, FOLR1, FUT8, FXYD5, G0S2, GALNT6, GLT8D2, GMPR, GNAI1, GNG11, GPC3, GRK5, GSDMD, GSDME, GSN, GYS1, HK2, HMGN3, HNRNPA2B1, HNRNPM, HSPB8,
IFI44L, IFIT1, IFIT3, IGFBP4, IKZF1, IRS1, KLF13, KLHL41, KRT19, KRT7, L1CAM, LAMA2, LAMB1, LAMP5, LGALS1, LGALS3BP, LMCD1, LOX, LPAR1, LPCAT4, LSM8, LXN, LY6E, MAGEA3, MAGEA6,
MATN2, MB, MDFIC, MECOM, MEF2C, MEIS2, MET, MFAP4, MN1, MNAT1, MUC1, MUC5AC, MXRA5, MYBPC1, MYH2, MYL1, MYL2, MYOF, MYOT, MYRF, NEFM, NFKB2, NFKBIE, NID2, NIT1,
NLRP2, NMNAT2, NXN, OLFM1, OLFML2A, OLFML3, PAFAH1B1, PAM, PAN2, PAX5, PAX6, PBX1, PCDH9, PCOLCE, PDE4DIP, PDE8A, PDIA4, PDZRN3, PFKFB3, PFKP, PKIA, PLCB1, PLCXD1, PLXNB2, POLG2,
POSTN, PPP1R1A, PRIM1, PRKCA, PRKCB, PRKCQ, PRKDC, PRKX, PROM1, PSCA, PTPRN2, PUF60, PXDN, RBM34, RBP1, RBPMS, RET, RFTN1, RHOBTB3, RRAS2, RTN2, RYR1, SAMD4A, SCGB2A1, SCRIB,
SCUBE2, SEMA3C, SEZ6L2, SFRP1, SGCE, SIRT3, SIX1, SLC24A3, SLC35E2B, SLC43A3, SMS, SNAI2, SNAP25, SNX10, SPARC, SPG11, SRC, STC2, STEAP3, STMN2, STON1, TBC1D2B, TENM3, TENT4A, TFF1,
TFPI2, TGFB1, TGFB3, TMEM164, TMT1A, TNNC1, TNNI1, TNNI2, TNNT1, TNS3, TOP2A, TPBG, TTN, TWIST1, UCP2, UPK1B, VCAN, WNT5A, WSB1, XAF1, ZBED2, ZFPM2, ZMYND8, ZNF106

Down-regulated or lower (246):
ABCB1, ACE2, ADI1, ADRB2, AIF1, AKAP7, AKIRIN1, AKR1B10, AKR1C4, ALDH1A1, ALDH3A2, ALDOB, ALOX5AP, AMACR, AMD1, ANGPTL3, APOC2, AREG, ARF4, ARG1, ARL5A, ATP1A1, ATP5MF, ATP5MG, ATP6V1F,
BCL2A1, BMP4, BMX, BPI, C9, CADPS2, CALML4, CCL20, CD46, CD52, CD59, CD74, CEACAM6, CEACAM8, CIAO2B, CIAO3, CKS2, CLCN3, CLDN8, CLGN, COCH, COX4I1, COX6A1, COX6B1, COX7A2,
COX7A2L, CREM, CRTAM, CRY1, CRYL1, CST7, CXCL1, CXCL2, CXCL3, CXCL5, CXCL8, CYB5A, DACH1, DAD1, DEFA4, DEFB1, DEPP1, DIMT1, DIO1, DNAJB9, DSG1, DUSP8, E2F2, EFNA1, EFNB2,
EGF, EHF, EIF1AY, EIF3I, ELOVL5, EMC3, ENPP4, EPHA4, EPHX1, FABP1, FAM162A, FKBP11, GADD45G, GALNT1, GAPDH, GC, GJA1, GK, GLIPR1, GOLT1B, GSTO1, GUK1, HAL, HEBP2, HLA-B,
HLA-C, HLA-DRA, HLA-DRB1, HLA-F, HOPX, HSPA1A, HSPA4L, IFI27, IGFBP2, IRF6, ITGAE, JUNB, JUND, KLK10, KLK11, KLK13, LCN2, LDHA, LGALS4, LST1, LTF, LYRM4, LYVE1, MAFB, MAP1LC3B,
MAP7, MAPKAPK2, MCL1, MCM9, MCOLN1, MGST3, MIF, MMP8, MMRN1, MREG, MRPL22, MRPS16, MS4A4A, MSRA, MTCH1, MYRIP, NAMPT, NDUFB1, NQO2, NUDT9, OLFM4, OSER1, OSTM1, OTC, PAH,
PAK1, PCK1, PDZK1IP1, PECR, PERP, PFDN5, PGAM1, PHLDA1, PI3, PLA2G2A, PLBD1, PPA1, PRKCH, PSMA6, PSMB7, PSMB8, PTP4A1, PTX3, QDPR, RAB5C, RAD23B, RGCC, RHCG, RHOB, RHOC,
RNASE1, RPL12, RPL29, RPL35, RPL35A, RPS26, RPS5, RPS9, RUBCNL, S100A7, S100A8, S100A9, SAT1, SCML1, SEC61B, SELENOP, SELENOW, SERF2, SERPINA3, SERPINB8, SHC1, SINHCAF, SLC17A1, SLC1A1, SLC25A14,
SLC26A2, SLC2A2, SLC3A1, SLC44A4, SMAD1, SNRPB, SNRPD2, SNX3, SORBS2, SPCS3, SPP1, SPRR2B, SQSTM1, SRGN, SSR4, STAB1, STAT3, STEAP1, STOM, SULT2A1, TAGLN2, TARP, TCIM, TDG, TKTL1,
TMC5, TMEM14B, TMEM258, TMPRSS2, TNFAIP3, TNFRSF21, TRAPPC3, TREM1, TUBB2A, UAP1, UBE2E3, UBL5, UFD1, UGT2A3, UGT2B4, VAMP8, VAPA, VNN1, ZC3H12A, ZNF468, ZSCAN31
